Organism: Homo sapiens
Source: Enrichr library L1000 Kinase and GPCR Perturbations
Set type: genes differentially expressed after knockdown, knockout, mutation or overexpression of the named gene
Resource: https://clue.io/

Up-regulated or higher (300):
AANAT ABCA6 ABL2 ADRA1A AGAP2 ANKMY1 ANP32CP AP4E1 ARMH3 ARSD ASIC3 ATP2B3 ATPAF2 ATXN7L1 AVPR1A BLZF1 BRAP BTBD7 BTG4 C5AR2 CA5A CACNA1B CADM4 CAPN11 CCAR2
CCNK CD22 CDH8 CHPF CHRNB4 CHRNE CLEC16A CLN8 CMA1 CNNM2 COL19A1 CRACDL CRYGC CSH1 CSHL1 CSN1S1 CSN2 CTAGE11P CYP2D6 DDB1 DDO DDX17 DDX4 DHRS7 DLGAP1
DNAJC16 DNAJC28 DNAJC7 DOCK5 DRD3 DSTYK DUSP21 DYRK1B E2F3 EDA EEA1 EGFR EIF1B EPB41L5 EPM2A EXOSC1 EYA3 FFAR3 FGF18 FGF8 FKRP FLJ21369 FLJ42627 FN3K FNDC11
FOXB1 FOXH1 FOXL1 FSCN2 GAK GAS8-AS1 GBX1 GCNT4 GFER GH2 GIT2 GJA9 GK2 GNRHR GPR135 GPR39 GSG1 GUCY2D H1-6 H2AC15 H2AP H4C7 HCRTR2 HDLBP HEPH
HERC2P3 HES2 HOXA6 HOXB8 HOXD12 HR44 HRH2 ICOSLG IFNA2 IFT54 IL2 IMPACT INSL6 IRGC ITGB1 IZUMO4 JAK3 KAT6A KCNA10 KCNC3 KCNH6 KCNK13 KLF12 KLHL18 KLHL20
KLHL35 KLK15 KMT2D KRT19P2 LALBA LCOR LINC02249 LLPH LMX1B LOC220077 LOC440792 LOC729799 LRRC3 LZTS1 MAGEC2 MAU2 MBD1 MC3R MEAK7 MEIS3P1 MGC2889 MIP MMP27 MORC1 MRPS11
MRTFA MSI1 MTAP MTMR10 MTRF1L MUSK MYEF2 MYH13 MYH3 MYO15A NECAB2 NECTIN1 NEK1 NEUROG2 NF2 NPBWR2 NPC1L1 NPVF NPY4R NR2E3 NR5A1 NTN3 OGFOD2 OPA3 OPRD1
OR10C1 OR10H2 OR11A1 OR2H1 OR2J2 OR2J3 OSGIN2 PAPOLB PART1 PCDHA5 PCDHA6 PCM1 PDE12 PDX1 PDZD7 PHF14 PHF21A PKDREJ PLA2G2F PLA2R1 PLSCR2 PMS2P4 POLR2A POU1F1 POU3F3
PPP1R37 PPP4R2 PRDM16 PRKG1 PRPS1L1 PRSS50 PSMD9 PSPN PURG PVR PVT1 QPCTL RAB40A RAB7A RAB9BP1 RAD17 RAG1 RARB RBM19 RBM34 RBMXL2 RFX1 RNF17 RNF40 RPL32
RPS2P45 RPS4Y1 RPS6KA6 RS1 RSPH6A RUNX2 S1PR2 SAFB SBNO1 SCAND2P SCN10A SEMA3D SEMA7A SEPTIN4 SGCD SH3PXD2A SHCBP1L SLC19A4P SLC23A2 SLC24A1 SLC49A3 SLC6A13 SMG7-AS1 SNAPC3 SNRNP27
SOCS7 SPATA1 SSTR4 SUPT7L TACR1 TAS2R3 TAS2R7 TEX13A TMEM74B TNP1 TPT1 TREH TRPC2 TRPC5 TRPC6 TRPV5 TSKS TSLIG3A TSPAN2 TSR3 TTTY2 TUBA1B UBE3A UBFD1 URB1
USP27X USP29 USP53 VAC14 VGLL3 VPS41 VPS53 XIAP XYLB YTHDC1 ZBTB7A ZFC3H1 ZHX3 ZNF132 ZNF174 ZNF224 ZNF37BP ZNF442 ZNF460 ZNF549 ZNF550 ZNF749 ZNF780B ZNF81 ZXDB

Down-regulated or lower (300):
PRDM13 WDR55 MCTP1 COL5A3 POLA2 CAMK2A PCDHGB5 CASQ1 PCDHGC3 PPP1R3A KIR2DL1 PACSIN3 RARG DNM1 SPIN2A KNOP1 ASIC2 PIGO COG4 SPAG5 RPS6 SPTBN4 RPL10 SMO MUTYH
DIO2 BUB1 CD300C RIPPLY3 IMPG2 NUP62CL UTF1 HDAC3 C11orf16 CLK4 PIK3R2 COG2 RCE1 UBE2D4 IFNA4 AGTPBP1 CUL4B SH3GL1 LINC01711 AQP2 SPAG7 ASF1B ASIC1 RPS16 RPL11
BRCA2 POLD1 COX6B1 GPRIN2 PDK2 HYDIN SNX15 TMEM94 SEC23B TOR1AIP1 TLR8 PRY RBMY2FP ZNF215 AMELY REG1CP ARHGAP33 SYT2 IFT22 HPCAL4 TP53AIP1 RGR RPS25 LRRC20 PRRG4
SLC6A9 PLA2G3 DDR1-DT KIF24 CMKLR1 MXD3 NEUROD6 ZNF384 TAF6 MTFR1 NOL4 MLL4 WNT8B ISCA1 KRT32 POU6F1 PPP2R3C ITPR3 CACNA1S USP49 NCAPH2 F12 RPP30 ITGA7 PPEF2
GPR162 TAFAZZIN ATAD5 CASZ1 RGS3 CCDC33 RTEL1 PTTG2 FOXN1 MIER2 TMPRSS11D CACNB1 RBBP9 ZIC4 SLC5A12 LOC100128640 LMAN1L GTPBP3 VAMP7 HYAL2 ABT1 FZR1 KLF8 CYP20A1 LOC100130741
LOC80054 SLC22A7 ZC3H7B PBOV1 TCL6 AKIRIN2-AS1 MAP7D3 KEAP1 TNR GLE1 DSCC1 SLC11A1 NFIC TMEM161A SYDE1 MYT1 EGLN1 MUC3A ADCY7 SIRPB1 TAS2R8 CDC25A LMF2 ATP1B4 MSR1
LTBP3 FEV ATF7 AAAS BTNL2 PPIB TUBA1A AHCYL1 HR E2F4 DUSP26 SERPING1 MRPS16 RTL10 MIIP PKLR ZSWIM1 HLA-DOA RPL24 SLC5A4 GLP1R CFAP70 MLLT10 B4GALT2 TMEM222
NUP85 PCIF1 ADAMTS12 ZNF250 HTR6 B3GNT4 LTB4R SLC35A1 THAP11 DMC1 SLC2A9 KCNK7 GPSM2 KLK13 TNPO2 TRADD RIN1 POLG RFXAP SEC62 KIF4A PAQR5 FOSL1 ZIC3 DDIT3
ELL CDK5RAP2 KIF15 WNT16 PPP5C GCGR LOC730227 LTA HPSE2 GJA8 BRME1 STIP1 POLR2D CDC6 KCNAB3 GPLD1 CRYBB2 TSPAN31 AP4M1 MIR600HG POU6F2 POLR2I LFNG RGSL1 FANCC
NRAP ZYX CNGB3 ABI2 MASP1 NDUFB7 DCLK2 CASR CBX8 CDCA3 TMEM106C PHLDB1 SPDEF PSMC3IP NOVA2 PDE4A LOC100129648 MED25 IFNA7 FLJ20712 DHFR OCLM PLEKHM2 TBC1D31 STX17
GJB4 IPPK MCM3AP-AS1 PAK3 C1QL1 NOS1 SLC38A12 TRMT9B KLHL23 HAUS5 FOXRED2 YBX1 B4GALT7 IL5RA IFNAR2 RNF216 NAG18 CENPO HBB MBD3 DGCR8 YBX2 COA1 TUB C1orf174
MADCAM1 RND2 FAAP100 PTH ZNF3 YWHAH-AS1 DTX3 IQSEC2 PCID2 ACTR1B FLT4 IL9R IDI2-AS1 OR7C2 GRK2 RPS3A ALOX12B TBL1Y CDKL5 PRSS3 PTPRO SORBS3 MC5R IFNA10 FRMD8

Gene set: CDK4 knockdown 96h MCF7
